Organism: Homo sapiens
Source: Harmonizome dataset LINCS L1000 CMAP CRISPR Knockout Consensus Signatures
Set type: gene perturbation
Association: gene-gene associations by differential expression of gene A following perturbation of gene B
Measurement: gene expression by L1000 assay

Increased expression (250):
RAB25, S100A7, ADI1, FCGBP, ACAT2, CD9, EIF5A, ZNF185, NEBL, SLC39A8, LSM5, CETN2, HOPX, CAMK2N1, AQP3, PLK1, MYB, HS2ST1, CRYBG1, IKBKE, DCXR, ALDH5A1, RUBCNL, MUC4, DMBT1,
MMP12, GUCY2C, SLC6A8, EFEMP1, LY6D, PLPBP, SH3YL1, HNRNPL, CASP10, GPRC5A, ALOX5AP, ENOPH1, FABP7, SKIC8, MME, CALML3, BCL11A, CA12, ASH2L, DSTN, POLE2, NQO1, C1QBP, VAMP8, TCEA1,
NQO2, HSD11B2, RARRES1, TPM4, PAPSS2, SLC47A1, LCN2, IMPA2, RNASET2, MOXD1, NUDT4, MYBL2, NHERF1, SATB2, NVL, PPDPF, LGALS13, LTBP1, CFD, PNMA2, DHRS3, P3H2, ALDH3A2, SEPHS1, S100A8,
BAMBI, CSTA, TOR1A, FERMT1, FBP1, CEMIP, ADH5, VPS72, COPS4, SRSF6, PI3, SERPINB4, NMU, CCNI, DENND1B, RNASE2, ENO2, PDZK1IP1, ABCG2, ID3, GPM6A, EZR, IL2RG, KRT13, TFDP2,
RGCC, CALML5, PLN, ISOC1, CLIC3, ANK3, AOC1, SLC4A4, GALNT6, PIMREG, SDC1, CASP2, SV2A, EGLN3, CTNNB1, VBP1, HMGB2, TMEM14A, TFDP1, ZDHHC4, KRT15, S100A10, CXCL12, RMND1, HOXB7,
COXFA4L2, NCAPD2, EVI2A, SSX2IP, CEACAM6, ANP32E, CCNE2, ACVR1B, KLRB1, CTNND1, TMEM168, QRSL1, LTB, GBA3, GINS1, WFDC1, NSDHL, ELANE, SHB, RETN, CD3D, CA2, TMEM45A, PTGES, DIP2C,
YWHAE, PRPF4, OAT, SET, CRIP1, AK4, RNASE6, API5, CDH3, NUDT21, FOXC1, OIP5, NAT1, DLEU1, RAB15, TIA1, CAND1, RGS10, SMCO4, AKR7A3, DLD, OTULINL, NLRP2, HDDC2, MRPS10,
MSMO1, MKI67, BIRC5, MGP, PODXL, NFE2L2, SPINT2, NOTCH3, AKTIP, SUCLA2, LRP4, NANOG, PITX1, ANKRD46, TMEM14B, ARHGAP32, PACSIN3, TBX2, NUSAP1, ABHD10, CMPK1, COL6A3, MZB1, HEBP2, CLCA1,
PDE4B, HPRT1, CCNA2, IFT52, AZU1, IDH1, EAPP, CHPT1, COX16, ACTG2, NDRG1, SPRR2B, POLE3, C1orf54, LEFTY1, PITX3, DSCC1, MPO, ACADM, KCNK5, SERPINB3, HAMP, KRT1, HAT1, GPD1L,
DNTT, LMNB1, TBXA2R, ATP10B, SPC25, KIF20A, PPP1R3C, PRODH, DPEP1, ATP2A3, HK2, TMEM38B, TMC5, DOK5, NUP37, BSPRY, NDUFB5, TEX30, GAP43, APOO, MAT2B, RAB4A, S100A9, HMGCR, RPS4Y1

Decreased expression (250):
HSPA1A, GNAS, GRIA2, PLXNC1, TIMP1, NEAT1, TGFBI, IFI27, CP, ALDH1A1, EGR1, APOD, CFB, SPINK1, FKBP11, MECOM, GBA1LP, FIS1, EGR3, TFPI2, OXTR, CHGB, SNAP25, TSPYL5, AKR1C2,
G0S2, NFKBIE, MET, LMO2, RTN2, STK10, BRD2, HSD17B2, QPCT, TNS3, A2M, LAMB1, CAMKK2, MGLL, SLC20A1, C3, TLR4, GSTA1, CLGN, GOLGA8A, DNAJA3, RNASE1, ZBTB38, BTG1, AKR1C1,
ARHGAP29, PLAT, MICAL2, IER5, CFH, BRD4, RNPS1, BASP1, MBL2, PLAGL1, HMGCS2, SAMD4A, IFI44L, NAV3, RASA4, SEC14L1, F5, ACADVL, CDKN1A, DAAM2, LRPAP1, LEPROT, MFAP5, MX1, MMP10,
CXCL10, GSN, LY6E, ACSL1, MAGED1, TENT5A, DPT, AGTR1, SELENOP, SETD5, GARS1, SCG5, AKR1C3, GPRC5B, EHD3, TBC1D9B, MARCKS, UGT2B4, PCDH17, AADAC, SPON2, SMAD7, ETS2, CTSL, CCL19,
CD63, ACKR1, CLPX, TNFRSF10B, IL1A, PTGS2, GNA11, FABP4, AZGP1, ADAMTS1, GBP2, MEOX1, STX4, SMARCA1, KRT23, BEX1, HLA-F, SETBP1, GUCY1A1, CLDN1, KRT7, TAP1, AHR, SERPINA1, PLD3,
TCEAL9, SNAI2, CHN2, IKZF1, CPM, SEC62, INPP4B, EPB41L3, EIF5B, XAF1, SPRY1, HLA-DRA, RABAC1, ELK3, PSCA, TAC1, MEF2C, HMOX1, DUSP6, PLIN2, SERPING1, ALB, CXCL1, HLA-C, WARS1,
PLXNB2, EGR2, HLA-E, PPIF, ABCB1, DYNLL1, EDNRB, UPK1B, ISG15, MMP9, DCLK1, IL6R, LSP1, OLFM1, KLF10, ELMO1, MIR22HG, AQP1, RAPGEF4, F13A1, NBPF10, ADRA2A, DUSP5, DRAP1, TTR,
PLA1A, ORM1, SYNE1, KMT5B, WDR45, INPP5A, JMJD6, TIMM13, EIF3D, IGHMBP2, GNAI1, PLA2G4C, SRC, CYP2C8, BCL6, SHC1, ARAP1, H2BC12, DUSP2, HLA-G, FILIP1L, STUB1, DYNC1LI2, PLXNA2, NDE1,
PDGFD, DNAJA1, SSX1, LAMC2, ADGRF5, HLA-DRB1, RC3H2, BAZ2A, PUM1, TSPAN7, GPC3, SLC6A15, PEA15, FAM30A, ZSWIM8, NR4A1, OAS3, NFKBIA, SYT1, SERPINA6, MAEA, THSD7A, RASGRP3, SKIC2, CYP4B1,
HOXD1, DUSP7, KCNK3, GNG11, LIMS1, SGCE, PDGFC, BCHE, TSPAN4, TM4SF1, ITIH5, NCALD, SPAG9, NR2F2, TNFAIP6, EGFL6, RUNX3, APOA1, COL15A1, CD320, NPTX2, ADRB2, LRRFIP1, SLIT2, LMNA

Gene set: UTS2R
urotensin 2 receptor.  (NCBI Entrez Gene Database, 2837)
Link: https://ncbi.nlm.nih.gov/gene/2837
